ZBTB7B KO MOUSE GSE17812 CREEDSID GENE 1681 DOWN
Mus musculus (genes given as human orthologs), ChEA3 benchmark signatures

Content: genes that go down after a single transcription factor is knocked out, knocked down or overexpressed (GEO study)

Genes (408):
ABRACL ACTG1 ACTR3 ADCY7 ADNP AHNAK AHSA2P AKIRIN1 AKNA ANKRD13A ANXA1 AP1M1 AP3S1 ARFIP1 ASAH1 ATF1 ATP10D ATP11B ATP1B3 ATP2B1 ATP5F1A ATP5MC3 ATP5PB ATP6AP1 ATP6AP2
ATP6V0C AVEN BCAP31 BCL11B BLOC1S2 BMI1 BMS1 BTBD10 BTG1 BTG2 CAB39 CACYBP CANX CAPN2 CAPZA1 CASP2 CBFB CCNG1 CCT3 CCT4 CCT5 CCT6A CCT7 CD2 CD3G
CD48 CD5 CD53 CDC42 CDC42SE1 CDIPT CDK11B CDK17 CETN2 CHMP5 CHORDC1 CHSY1 CKS2 CLK1 CLPTM1L CMAS CNBP CNN2 CNPY4 CNTD1 COX4I1 COX6B1 COX6C COX7A2L CPNE1
CRIP1 CSDE1 CSE1L CTBP1 CTNNB1 CTSD CTSS CUL1 CYB5R4 CYBA CYTIP DAD1 DAP3 DAPL1 DAZAP2 DCAF13 DDX17 DDX3X DDX5 DEGS1 DEK DENND4C DHX15 DHX9 DNAJA1
DNAJA2 DNAJB1 DNAJC15 DNMT1 DOCK10 DOCK11 DPYSL2 DUSP1 DVL1 DYNLL1 EEF1D EEF2 EGLN2 EIF1 EIF3E EIF4A2 ELOVL5 EMC2 EP300 ESYT1 ETS1 EWSR1 F2R FAM107B FAM114A2
FAM13B FAM168B FAM32A FBL FGF13 FHIP2B FLNA FNTA FOS FXYD5 FYB1 GBP7 GHITM GIMAP3P GLUL GNAI3 GOLGA7 GPBP1 GRAMD1A GRAMD4 GRPEL1 GVINP1 GZMA GZMB H1-2
HARS1 HAX1 HINT1 HMGN1 HNRNPA1 HNRNPA2B1 HNRNPA3 HNRNPAB HNRNPF HNRNPH1 HNRNPH2 HNRNPK HNRNPM HNRNPU HPRT1 HSDL1 HSP90AA1 HSP90AB1 HSPA1A HSPA1B HSPA5 HSPA8 HSPD1 HSPE1 HSPH1
ICE1 IFNG IK IL18R1 IL2RG IMMP1L INPP5B IRF1 ITGB2 ITM2B IVNS1ABP JTB JUN KCNJ8 KLHL6 KLRC1 KLRD1 KLRG1 KRTCAP2 LAMTOR1 LAMTOR3 LAMTOR5 LARP4B LAT LCK
LDHA LGALS1 LGALS3 LRRC8C LRRFIP1 LRWD1 LSP1 LUC7L3 MAGOH MAGT1 MAN2A1 MANF MAT2A MATR3 MCL1 MCTS1 MDH2 MED10 METTL23 MKNK2 MOB1A MORF4L2 MRFAP1 MRPL24 MSN
MTPN MYL6 MYLIP MYO1G NAP1L4 NAXE NDFIP1 NFKBIA NFKBID NGDN NGLY1 NME2 NOP10 NPC2 NPM1 NPTN NRROS NT5C NUDT16L1 NUP153 OAZ1 OGA ORMDL1 OSER1 OSTM1
P4HB PADI2 PAIP2 PARK7 PCBP1 PCNA PCNP PDCD6 PDE3B PEBP1 PGD PGK1 PICALM PIEZO1 PIGQ PLD3 PMAIP1 POLR2B POLR2G PPP1CA PPP1CC PPP1R12A PPP1R18 PPP2R1A PPP4R2
PPP6C PPTC7 PRDX1 PRKAR1A PRKCQ PRP4K PRPF19 PSMB3 PSMB4 PSMB5 PSMC3 PSMD6 PTGES3 PTP4A2 PTTG1 PYHIN1 RAB1A RAB5A RAB8B RABGGTB RAN RAP1A RAP1B RAPGEF2 RARS1
RASSF5 RBM45 RC3H1 RDX RGS2 RHEB RNF111 RNF115 RNF145 RNPS1 RPA1 RPL17 RPL22L1 RPN1 RSRP1 RTN3 RYBP S100A4 S1PR4 S1PR5 SARAF SCP2 SEC11A SELPLG SEMA4F
SENP3 SEPTIN9 SERP1 SF1 SF3B1 SFT2D1 SGK1 SH3BGRL3 SIRT7 SKP1 SLC3A2 SLC44A2 SLC71A2 SMAD4 SMPDL3A SNRPD2 SNRPE SNX17 SPCS2 SPCS3 SPN SRP14 SRSF7 SSR3 STK10
STK17B STK4 SUCLA2 SUMO1 SUN2 TAF13 TAGLN2 TBCA TBX21 TCP1 TENT4B TENT5A TIMM23 TM9SF2 TM9SF3 TMBIM6 TMED2 TMED9 TMEM128 TMX1 TNFAIP8 TNKS2 TOMM20 TPM4 TRA2B
TRAPPC8 TTC13 TUBA1A TUBA1B TUBA4A TWF2 TXNIP UBC UBE2D3 UBXN1 UBXN4 UGDH UPF3B UQCC3 UQCRB VBP1 VDAC3 VIM VPS4B WDR82 WNK1 WTAP XPO1 YPEL5 YTHDC1
YWHAB YWHAH YWHAQ YY1 ZFAND6 ZFP36 ZFP36L1 ZRANB2
